CPC006 SW948 6H-tyrphostin ag 1478-56.78
Homo sapiens, Enrichr library LINCS L1000 Chem Pert

Set type: genes differentially expressed after treatment with a drug or compound
Resource: https://clue.io/

Up-regulated or higher (69):
UBE2A, DUT, APOBEC3B, TRIM13, MSX1, C5, PPFIBP2, EIF4EBP1, ID4, DECR2, COL4A3, EI24, APOC4, CYP3A43, GYS1, ATP6V0E1, UTP14A, BAG3, NPRL2, CYP1A2, COCH, CCND2, ADH5, PPIA, HTR5A,
CCL25, ASRGL1, CBLL1, EIF4G3, ZSCAN32, AKR1A1, NQO2, CDC40, TBX10, TCERG1, NPAS2, ANGPT2, DNMT3L, CEP72, IER3IP1, BRCA2, AKR1C2, PRKAG2, CAPN10, GRM5, TCF20, ASGR2, GLP2R, PNP, DCAF10,
SQLE, APOE, CARMIL1, IGHMBP2, PRNP, ATP2B3, PLXDC1, IFNGR1, ZNF821, UBQLN2, GNL3L, BTD, AKIRIN2-AS1, NR1H2, CDK17, P4HA2, SCYL3, NEU2, HMOX2

Down-regulated or lower (85):
HFE DAG1 EMC7 ANXA11 CBFA2T2 POP4 EFCAB11 AHNAK DCAF8 ACOT7 IER3 DNPH1 CLDN7 WNT6 CENPC DCUN1D4 AP3S2 HNRNPL CRK LDHC DSN1 CACNB1 RUSF1 IQGAP1 ALDH3A2
RFX5 ARID5B DTNB EED BICD2 IL16 ZNF586 IDH2 DPF2 GSTZ1 HSPH1 CCDC85B C2orf68 TM9SF3 ARL1 CHL1 RPL39L CCND3 CD80 IGHM EML3 NREP EPHX2 PKLR BSPRY
ANO10 ABCA6 CAPRIN1 DKC1 CCL5 FAM13A AMPH AKR1C3 TIMM9 SOX11 MELK MYDGF LHCGR EIF1AX XBP1 CAST SLC35F6 ABHD2 CFAP410 DEPDC5 CORIN ABCA5 BZW1 DLEC1 C14orf93
COG7 AQP1 PHKB CCL18 HOXA11 GNPAT DRAM1 EPAS1 C2orf72 GOLGA2
